Gene list: BRD-K12589632
Species: Homo sapiens
Database: Harmonizome dataset LINCS L1000 CMAP Chemical Perturbation Consensus Signatures
Set type: small molecule perturbation
Association: gene-small molecule associations by differential expression of gene following small molecule perturbation
Measurement: gene expression by L1000 assay

Increased expression (39):
- PAK1 (p21 (RAC1) activated kinase 1)
- ANXA2 (annexin A2)
- CPQ (carboxypeptidase Q)
- PIGB (phosphatidylinositol glycan anchor biosynthesis class B)
- SERPINA6 (serpin family A member 6)
- CTAGE9 (CTAGE family member 9)
- SHROOM2 (shroom family member 2)
- MYO7A (myosin VIIA)
- RSF1 (remodeling and spacing factor 1)
- EPB41L4B (erythrocyte membrane protein band 4.1 like 4B)
- DNAJB2 (DnaJ heat shock protein family (Hsp40) member B2)
- PLEKHA8P1 (pleckstrin homology domain containing A8 pseudogene 1)
- TMEM140 (transmembrane protein 140)
- MT1E (metallothionein 1E)
- MT2A (metallothionein 2A)
- NDFIP1 (Nedd4 family interacting protein 1)
- ASGR1 (asialoglycoprotein receptor 1)
- SLC29A3 (solute carrier family 29 member 3)
- LIPC (lipase C, hepatic type)
- PDPN (podoplanin)
- NKX3-2 (NK3 homeobox 2)
- VPS28 (VPS28 subunit of ESCRT-I)
- SCAPER (S-phase cyclin A associated protein in the ER)
- DIO1 (iodothyronine deiodinase 1)
- NLRP1 (NLR family pyrin domain containing 1)
- MRPL49 (mitochondrial ribosomal protein L49)
- PXDC1 (PX domain containing 1)
- ABHD4 (abhydrolase domain containing 4, N-acyl phospholipase B)
- TNFRSF10D (TNF receptor superfamily member 10d)
- HSD17B3 (hydroxysteroid 17-beta dehydrogenase 3)
- PTTG1IP (PTTG1 interacting protein)
- EIF2B2 (eukaryotic translation initiation factor 2B subunit beta)
- GOSR2 (golgi SNAP receptor complex member 2)
- GCKR (glucokinase regulator)
- THBS4 (thrombospondin 4)
- KDELR3 (KDEL endoplasmic reticulum protein retention receptor 3)
- HMGCL (3-hydroxy-3-methylglutaryl-CoA lyase)
- ACVR1B (activin A receptor type 1B)
- CLDN7 (claudin 7)

Decreased expression (60):
- POLR2I (RNA polymerase II subunit I)
- SRC (SRC proto-oncogene, non-receptor tyrosine kinase)
- HUNK (hormonally up-regulated Neu-associated kinase)
- HNRNPA3 (heterogeneous nuclear ribonucleoprotein A3)
- BORCS6 (BLOC-1 related complex subunit 6)
- RBM34 (RNA binding motif protein 34)
- ANK1 (ankyrin 1)
- TENT4A (terminal nucleotidyltransferase 4A)
- ZIC1 (Zic family zinc finger 1)
- RABL6 (RAB, member RAS oncogene family like 6)
- SRD5A1 (steroid 5 alpha-reductase 1)
- CCNB2 (cyclin B2)
- CTNNAL1 (catenin alpha like 1)
- RNF17 (ring finger protein 17)
- RNF167 (ring finger protein 167)
- ZIC4 (Zic family zinc finger 4)
- RHAG (Rh associated glycoprotein)
- NPY5R (neuropeptide Y receptor Y5)
- ZNF536 (zinc finger protein 536)
- UBA2 (ubiquitin like modifier activating enzyme 2)
- MKRN3 (makorin ring finger protein 3)
- BAHCC1 (BAH domain and coiled-coil containing 1)
- POGLUT1 (protein O-glucosyltransferase 1)
- SLC27A6 (solute carrier family 27 member 6)
- LINC02249 (long independently transcribed non-coding RNA 2249)
- KCNK7 (potassium two pore domain channel subfamily K member 7)
- ACP5 (acid phosphatase 5, tartrate resistant)
- S100A3 (S100 calcium binding protein A3)
- TAF5L (TATA-box binding protein associated factor 5 like)
- PTGER2 (prostaglandin E receptor 2)
- OR1F1 (olfactory receptor family 1 subfamily F member 1)
- DFFA (DNA fragmentation factor subunit alpha)
- MATK (megakaryocyte-associated tyrosine kinase)
- DUSP12 (dual specificity phosphatase 12)
- TBCB (tubulin folding cofactor B)
- FAIM2 (Fas apoptotic inhibitory molecule 2)
- MSC (musculin)
- GEMIN4 (gem nuclear organelle associated protein 4)
- DEFA5 (defensin alpha 5)
- CDKL5 (cyclin dependent kinase like 5)
- ZP2 (zona pellucida glycoprotein 2)
- NKX6-1 (NK6 homeobox 1)
- ARHGEF9 (Cdc42 guanine nucleotide exchange factor 9)
- TXNDC9 (thioredoxin domain containing 9)
- CCZ1B (CCZ1B vacuolar protein trafficking and biogenesis associated)
- TIMM9 (translocase of inner mitochondrial membrane 9)
- PPP3R1 (protein phosphatase 3 regulatory subunit B, alpha)
- ITGA8 (integrin subunit alpha 8)
- INHA (inhibin subunit alpha)
- MMP7 (matrix metallopeptidase 7)
- ZNF667 (zinc finger protein 667)
- NELFA (negative elongation factor complex member A)
- TMEM147 (transmembrane protein 147)
- GABRA6 (gamma-aminobutyric acid type A receptor subunit alpha6)
- SEMA4C (semaphorin 4C)
- ADD2 (adducin 2)
- PMEPA1 (prostate transmembrane protein, androgen induced 1)
- ZBTB22 (zinc finger and BTB domain containing 22)
- VGF (VGF nerve growth factor inducible)
- HOXD13 (homeobox D13)
